CPC006 U937 6H-piplartine-10.0
Homo sapiens, Enrichr library LINCS L1000 Chem Pert

Set type: genes differentially expressed after treatment with a drug or compound
Resource: https://clue.io/

Up-regulated or higher (144):
- ISL1 (ISL LIM homeobox 1)
- NR0B2 (nuclear receptor subfamily 0 group B member 2)
- INVS (inversin)
- CLCNKB (chloride voltage-gated channel Kb)
- DICER1 (dicer 1, ribonuclease III)
- ASPN (asporin)
- ALG12 (ALG12 alpha-1,6-mannosyltransferase)
- MELK (maternal embryonic leucine zipper kinase)
- CAPRIN1 (cell cycle associated protein 1)
- C1orf116 (chromosome 1 open reading frame 116)
- MLEC (malectin)
- TADA3 (transcriptional adaptor 3)
- AKAP9 (A-kinase anchoring protein 9)
- AQP1 (aquaporin 1 (Colton blood group))
- MPP3 (MAGUK p55 scaffold protein 3)
- CEP104 (centrosomal protein 104)
- APOE (apolipoprotein E)
- DPT (dermatopontin)
- KLHL26 (kelch like family member 26)
- PTK2B (protein tyrosine kinase 2 beta)
- CYLD (CYLD lysine 63 deubiquitinase)
- AKAP8L (A-kinase anchoring protein 8 like)
- HUNK (hormonally up-regulated Neu-associated kinase)
- AKTIP (AKT interacting protein)
- LONP2 (lon peptidase 2, peroxisomal)
- UBE2C (ubiquitin conjugating enzyme E2 C)
- C11orf71 (chromosome 11 open reading frame 71)
- NEUROG3 (neurogenin 3)
- IDUA (alpha-L-iduronidase)
- IDH3B (isocitrate dehydrogenase (NAD(+)) 3 non-catalytic subunit beta)
- HFE (homeostatic iron regulator)
- CCZ1 (CCZ1 vacuolar protein trafficking and biogenesis associated)
- CUL5 (cullin 5)
- MARCKS (myristoylated alanine rich protein kinase C substrate)
- ADSL (adenylosuccinate lyase)
- COPS8 (COP9 signalosome subunit 8)
- IGF2R (insulin like growth factor 2 receptor)
- MAGI2 (membrane associated guanylate kinase, WW and PDZ domain containing 2)
- NFIB (nuclear factor I B)
- BSPRY (B-box and SPRY domain containing)
- CEP76 (centrosomal protein 76)
- RNF34 (ring finger protein 34)
- HSP90B1 (heat shock protein 90 beta family member 1)
- MARS1 (methionyl-tRNA synthetase 1)
- PKP3 (plakophilin 3)
- POM121L9P (POM121 transmembrane nucleoporin like 9, pseudogene)
- ITGB4 (integrin subunit beta 4)
- KCNMA1 (potassium calcium-activated channel subfamily M alpha 1)
- HESX1 (HESX homeobox 1)
- CD163 (CD163 molecule)
- AVPR2 (arginine vasopressin receptor 2)
- PTMA (prothymosin alpha)
- ZWINT (ZW10 interacting kinetochore protein)
- NR0B1 (nuclear receptor subfamily 0 group B member 1)
- P4HA2 (prolyl 4-hydroxylase subunit alpha 2)
- LDAH (lipid droplet associated hydrolase)
- DYRK2 (dual specificity tyrosine phosphorylation regulated kinase 2)
- CCT8L2 (chaperonin containing TCP1 subunit 8 like 2)
- GNAT3 (G protein subunit alpha transducin 3)
- CFH (complement factor H)
- DMWD (DM1 locus, WD repeat containing)
- TJAP1 (tight junction associated protein 1)
- TBC1D1 (TBC1 domain family member 1)
- ZNF586 (zinc finger protein 586)
- EI24 (EI24 autophagy associated transmembrane protein)
- ZNF10 (zinc finger protein 10)
- POLR3G (RNA polymerase III subunit G)
- ANXA2P2 (annexin A2 pseudogene 2)
- SLC35A1 (solute carrier family 35 member A1)
- ARIH1 (ariadne RBR E3 ubiquitin protein ligase 1)
- TM4SF1 (transmembrane 4 L six family member 1)
- EOLA1 (endothelium and lymphocyte associated ASCH domain 1)
- SMC1A (structural maintenance of chromosomes 1A)
- KCND2 (potassium voltage-gated channel subfamily D member 2)
- RASA1 (RAS p21 protein activator 1)
- SZRD1 (SUZ RNA binding domain containing 1)
- RASGRP2 (RAS guanyl releasing protein 2)
- NPAS2 (neuronal PAS domain protein 2)
- TAF4 (TATA-box binding protein associated factor 4)
- DTNA (dystrobrevin alpha)
- DPM2 (dolichyl-phosphate mannosyltransferase subunit 2, regulatory)
- BMP10 (bone morphogenetic protein 10)
- ARFGAP1 (ARF GTPase activating protein 1)
- FRZB (frizzled related protein)
- BMAL1 (basic helix-loop-helix ARNT like 1)
- DNAH3 (dynein axonemal heavy chain 3)
- EDEM3 (ER degradation enhancing alpha-mannosidase like protein 3)
- FOXC2 (forkhead box C2)
- NR3C1 (nuclear receptor subfamily 3 group C member 1)
- FGF14 (fibroblast growth factor 14)
- RFC5 (replication factor C subunit 5)
- HUS1 (HUS1 checkpoint clamp component)
- RITA1 (RBPJ interacting and tubulin associated 1)
- LDLRAP1 (low density lipoprotein receptor adaptor protein 1)
- CAP2 (cyclase associated actin cytoskeleton regulatory protein 2)
- COPS7B (COP9 signalosome subunit 7B)
- GINS3 (GINS complex subunit 3)
- SYNRG (synergin gamma)
- CCND2 (cyclin D2)
- UBAP2L (ubiquitin associated protein 2 like)
- PPP2R2D (protein phosphatase 2 regulatory subunit Bdelta)
- ABR (ABR activator of RhoGEF and GTPase)
- IGFALS (insulin like growth factor binding protein acid labile subunit)
- LAMB1 (laminin subunit beta 1)
- HAVCR1 (hepatitis A virus cellular receptor 1)
- IGHM (immunoglobulin heavy constant mu)
- NREP (neuronal regeneration related protein)
- LTBR (lymphotoxin beta receptor)
- LOXL2 (lysyl oxidase like 2)
- DTL (denticleless E3 ubiquitin protein ligase adapter)
- EPOR (erythropoietin receptor)
- CYP51A1 (cytochrome P450 family 51 subfamily A member 1)
- ADH5 (alcohol dehydrogenase 5 (class III), chi polypeptide)
- XK (X-linked Kx blood group antigen, Kell and VPS13A binding protein)
- BRD3OS (BRD3 opposite strand)
- PRNP (prion protein (Kanno blood group))
- INKA2 (inka box actin regulator 2)
- FBXO21 (F-box protein 21)
- SLC27A3 (solute carrier family 27 member 3)
- MTHFD2 (methylenetetrahydrofolate dehydrogenase (NADP+ dependent) 2, methenyltetrahydrofolate cyclohydrolase)
- HSPH1 (heat shock protein family H (Hsp110) member 1)
- AHCY (adenosylhomocysteinase)
- MTCL1 (microtubule crosslinking factor 1)
- ARHGAP22 (Rho GTPase activating protein 22)
- ALDH6A1 (aldehyde dehydrogenase 6 family member A1)
- ODR4 (odr-4 GPCR localization factor homolog)
- ARHGAP19 (Rho GTPase activating protein 19)
- TNK2 (tyrosine kinase non receptor 2)
- ZNF329 (zinc finger protein 329)
- AASS (aminoadipate-semialdehyde synthase)
- DMAC2 (distal membrane arm assembly component 2)
- GAPDH (glyceraldehyde-3-phosphate dehydrogenase)
- MAB21L1 (mab-21 like 1)
- PHGDH (phosphoglycerate dehydrogenase)
- IL17RC (interleukin 17 receptor C)
- PRCP (prolylcarboxypeptidase)
- KAT8 (lysine acetyltransferase 8)
- AURKA (aurora kinase A)
- RAD50 (RAD50 double strand break repair protein)
- BLOC1S1 (biogenesis of lysosomal organelles complex 1 subunit 1)
- TAF1A (TATA-box binding protein associated factor, RNA polymerase I subunit A)
- MPZL1 (myelin protein zero like 1)
- CDK16 (cyclin dependent kinase 16)
- ADCYAP1 (adenylate cyclase activating polypeptide 1)

Down-regulated or lower (80):
BNIP3L, HS3ST1, CAST, LPGAT1, ASB4, HSPA13, ATP5PO, IER3IP1, IER3, CACNB1, CELF2, BIN1, ZNF821, EPHX2, ASF1B, SMNDC1, RTN2, MAPKAPK2, ECEL1, CREB1, COL1A1, HLA-DPA1, GALR3, ASGR2, PPY,
TNFRSF4, ZNF83, ASMT, LAMB4, DNAH9, CDK10, CYP3A43, PAFAH1B3, NFKB2, ICAM3, NQO2, PIK3C3, GABBR2, ARHGAP28, XBP1, MBNL1, PLK1, BABAM2, RECK, HTR5A, ZNF862, CCHCR1, CEACAM1, HAND2, GM2A,
HSD17B12, NUS1P3, SESN1, FKBP4, TP53BP2, BCL7A, CTNND1, CEP83, RBMS1, PFKL, CCN2, ATG9A, CEP57, SLC26A1, DDX3X, APRT, PLA2G15, ARL6IP4, CTNNA1, RRP1B, TMT1A, PAX8, GPR135, GATA3, EFCAB14,
ALDH1B1, KXD1, ASAP3, ZNF451, BRCA2
